BB-99-UN48_0.01uM
Homo sapiens, Harmonizome dataset NIBR DRUG-seq U2OS MoA Box Gene Expression Profiles

Dose=0.01uM, 1-(2,6-Dichlorophenyl)-2-(furan-2-yl)-5-methyl-4-(2-methylpropyl)imidazole (Novartis, 155565880)

Link: https://pubchem.ncbi.nlm.nih.gov/compound/155565880
Set type: drug perturbation
Association: gene-drug perturbation associations by differential expression of gene following drug perturbation
Measurement: gene expression by RNA-seq

Increased expression (5):
- UQCR10 (ubiquinol-cytochrome c reductase, complex III subunit X)
- RPL23 (ribosomal protein L23)
- RPL35 (ribosomal protein L35)
- EEF1D (eukaryotic translation elongation factor 1 delta)
- RPL36A-HNRNPH2 (RPL36A-HNRNPH2 readthrough)
